Gene list: LJP006 A375 24H-AZD-5438-10
Species: Homo sapiens
Database: Enrichr library LINCS L1000 Chem Pert
Set type: genes differentially expressed after treatment with a drug or compound
Resource: https://clue.io/

Up-regulated or higher (133):
IER3 OXCT1 FOSB AOX1 GUCY1A1 PDE2A LEF1 HOMER2 AQP1 NBL1 TMSB15A TSPAN7 CD52 HMGN5 RBP4 MT1F COL11A1 EPAS1 ACKR3 RARRES2 SFRP4 PTPRC LRRC17 ITM2A LAMP3
CLU H1-2 SERPINF1 TFPI2 ANGPTL2 EGR1 F3 ISG15 MT1E LSR GEM SLC35A3 SAT1 EGR3 SLC1A3 GPX3 XIST AKAP8L ADH1B MCUR1 CCL8 RGS5 F13A1 LTB ALDH5A1
IL7R UCP2 PLVAP IFITM1 ZFP36 CCL19 SPARCL1 TWIST1 NR4A2 CPE COL6A1 CES1 ADIRF LYN FOS RGS10 WIF1 CCN2 JAM2 COLEC12 IDO1 ASPN RETREG1 DHCR24 CCN1
IRF8 DLD HLA-DQB1 CXCR4 ISYNA1 CXCL9 C1orf54 RGS16 ADAMTS1 EIF5A CFD PRKAR2B SERPINA5 TUSC3 VAV3 CAV1 CADM1 MT1M CTSZ BTG2 FCGR1BP ICAM3 OLFM1 GUSBP3 CXCL10
TPGS2 GADD45B SLPI SNHG32 CD93 NR4A1 C3 PLAGL1 NMU ATF3 IGFBP5 NUPR1 FOLR1 EPHX1 AKR1C2 MDFIC RGCC CILP RGS1 VTCN1 PLPPR4 LY86 STC1 AIF1 GP2
HLA-DQA1 TNFAIP3 PECAM1 COL6A3 SMYD3 ADGRF5 HEXA C7

Down-regulated or lower (81):
- TMX4 (thioredoxin related transmembrane protein 4)
- NET1 (neuroepithelial cell transforming 1)
- DKK1 (dickkopf Wnt signaling pathway inhibitor 1)
- KEAP1 (kelch like ECH associated protein 1)
- H2AX (H2A.X variant histone)
- ATP1B1 (ATPase Na+/K+ transporting subunit beta 1)
- DDIT4 (DNA damage inducible transcript 4)
- TAF5 (TATA-box binding protein associated factor 5)
- RBPJ (recombination signal binding protein for immunoglobulin kappa J region)
- PUM2 (pumilio RNA binding family member 2)
- UMPS (uridine monophosphate synthetase)
- TUBB4B (tubulin beta 4B class IVb)
- KLHL9 (kelch like family member 9)
- TCN1 (transcobalamin 1)
- TRAPPC3 (trafficking protein particle complex subunit 3)
- CDC42EP4 (CDC42 effector protein 4)
- TLR4 (toll like receptor 4)
- SETD5 (SET domain containing 5)
- CCNA2 (cyclin A2)
- FEN1 (flap structure-specific endonuclease 1)
- CDC20 (cell division cycle 20)
- ZMYM2 (zinc finger MYM-type containing 2)
- PCNA (proliferating cell nuclear antigen)
- S100A2 (S100 calcium binding protein A2)
- KPNA2 (karyopherin subunit alpha 2)
- MAPK6 (mitogen-activated protein kinase 6)
- POLE2 (DNA polymerase epsilon 2, accessory subunit)
- CENPA (centromere protein A)
- NES (nestin)
- MSH6 (mutS homolog 6)
- S100A7 (S100 calcium binding protein A7)
- CTBP2 (C-terminal binding protein 2)
- IFI16 (interferon gamma inducible protein 16)
- RAB14 (RAB14, member RAS oncogene family)
- SPINK1 (serine peptidase inhibitor Kazal type 1)
- CASP7 (caspase 7)
- PDS5A (PDS5 cohesin associated factor A)
- JPT1 (Jupiter microtubule associated homolog 1)
- CALM1 (calmodulin 1)
- TIAM1 (TIAM Rac1 associated GEF 1)
- HSPA8 (heat shock protein family A (Hsp70) member 8)
- DNAJA1 (DnaJ heat shock protein family (Hsp40) member A1)
- KLK6 (kallikrein related peptidase 6)
- SLC16A3 (solute carrier family 16 member 3)
- HPGD (15-hydroxyprostaglandin dehydrogenase)
- CLTA (clathrin light chain A)
- LY6D (lymphocyte antigen 6 family member D)
- SUV39H1 (SUV39H1 histone lysine methyltransferase)
- DICER1 (dicer 1, ribonuclease III)
- NFATC3 (nuclear factor of activated T cells 3)
- SPRR1A (small proline rich protein 1A)
- ZBED5 (zinc finger BED-type containing 5)
- RAB4A (RAB4A, member RAS oncogene family)
- TUBB3 (tubulin beta 3 class III)
- SPRR1B (small proline rich protein 1B)
- RASA1 (RAS p21 protein activator 1)
- PPFIBP2 (PPFIB scaffold protein 2)
- YKT6 (YKT6 vesicular SNARE protein)
- EIF4E (eukaryotic translation initiation factor 4E)
- TLE1 (TLE family member 1, transcriptional corepressor)
- SERPINB3 (serpin family B member 3)
- USP1 (ubiquitin specific peptidase 1)
- MGAT2 (alpha-1,6-mannosyl-glycoprotein 2-beta-N-acetylglucosaminyltransferase)
- CDC25B (cell division cycle 25B)
- CDC25A (cell division cycle 25A)
- HOXA5 (homeobox A5)
- JMJD6 (jumonji domain containing 6, arginine demethylase and lysine hydroxylase)
- DDX3Y (DEAD-box helicase 3 Y-linked)
- ASXL2 (ASXL transcriptional regulator 2)
- WDR6 (WD repeat domain 6)
- HMGB2 (high mobility group box 2)
- KRT6B (keratin 6B)
- PRSS23 (serine protease 23)
- PARP2 (poly(ADP-ribose) polymerase 2)
- KRT14 (keratin 14)
- PRPF4 (pre-mRNA splicing tri-snRNP complex factor PRPF4)
- KDM3A (lysine demethylase 3A)
- FBL (fibrillarin rRNA 2'-O-methyltransferase)
- AURKA (aurora kinase A)
- IRS2 (insulin receptor substrate 2)
- HOXA10 (homeobox A10)
